# Pd1-High Pd1-Intermediate Pd1-Negative Tumor-Infiltrating GSE111389 1

Organism: Homo sapiens
Source: Enrichr library RNAseq Automatic GEO Signatures Human
Set type: genes differentially expressed between conditions of a GEO RNA-seq study

Up-regulated or higher (250):
AASDH, ABHD12, ACAD9, ACOX3, ADARB2, ADCY1, ADHFE1, AGA, AGAP6, AGK, AKIRIN2, ALCAM, ANAPC13, ANKRD23, APBA1, APOL4, ARHGAP32, ARL3, ARMC7, ASAP3, ATP5PO, ATP6V1C2, ATXN1, BAD, BBS4,
BRIX1, BTBD9, C11orf24, C18orf54, C3orf18, CABIN1, CACNB2, CAMK2N1, CASC3, CASD1, CCDC43, CCNA2, CCS, CD59, CD99P1, CDC25A, CDK5RAP2, CDKN2A, CENPH, CENPU, CH17-8C20.5, CHTF18, COMMD9, CPSF6, CRIPT,
CRLF3, CRTC1, CTLA4, CXCL16, CXCR3, DDHD1, DDX51, DENND1B, DIXDC1, DNAJC25, DUSP4, ELMO1, EPN2, ERP44, F8A3, FAM227B, FANCE, FARSB, FBXW11, FKBP3, FKTN, GART, GATAD2B, GBP1, GLA,
GLB1, GMIP, GOT1, GPN3, GSPT2, GUSB, GZF1, GZMK, H2AC20, HBP1, HLA-DMB, HLF, HP, HSP90AB6P, ICA1, ICOS, IFI35, IFT74, IMPG2, INCENP, INIP, INTS7, IRS1, ISCU, ISG15,
ITM2A, JAK2, KAZN, KLF7, KLHL2, LAYN, LMO7, LRCH1, LRIG1, LRRC8B, MAF, MAP1B, MCM2, MCRIP2, MDC1, ME1, MED16, METTL1, METTL14, MEX3A, MLLT1, MMP24, MOB3B, MPI, MRPL58,
MSTO1, MTHFS, MYH10, MYH11, NBPF15, NBPF8, NCBP1, NCEH1, NDE1, NEDD4, NHSL1, NLRP3, NRDC, NRSN1, NUAK1, NUDT18, NUDT5, NUFIP1, NUTF2, NVL, PABPC3, PASK, PCDH9, PDE4DIP, PHAF1,
PHC2, PHF23, PHKA2, PHKG1, PI4KB, PIGB, PIGL, PIK3R2, POGLUT1, POLR1E, POLR3D, PPME1, PPP1R14B, PPP2CA, PPP2R1B, PSMD12, PSME3, PTDSS1, PTPN22, PTPRF, PURB, PXDN, QNG1, RAB10, RARS2,
RASSF2, RBFOX2, RBM48, REPS2, RGPD1, RGS1, RIC8B, RNF114, RNF157, RPL17, RPL23AP42, RRM2, SCAPER, SDHAP1, SFSWAP, SH3BGRL, SHLD2, SLAMF1, SLC25A32, SLC35A1, SLC45A4, SLCO4A1, SLF2, SMG7, SMIM15,
SNAPC4, SNX12, SNX9, STRN, STX5, SUOX, SYNJ2BP-COX16, TACO1, TANK, TBC1D3I, TBCC, TBP, TBXA2R, TCEAL4, TENM1, THYN1, TIA1, TIGD1, TJP1, TMEM131L, TNFSF8, TOE1, TOR1A, TOX, TPRN,
TRAPPC13, TRIM23, TRIM59, TRNAU1AP, TTC39A, TTN, TUBGCP4, TXLNG, TXNL1, UBAC1, UBASH3A, USO1, USP30, VCAM1, VSNL1, WAS, ZC3H12C, ZEB1, ZMYM4, ZNF136, ZNF155, ZNF260, ZNF552, ZNF85, ZXDC

Down-regulated or lower (250):
ABCF3, ABCG5, AC025335.1, AC074141.3, AC098614.2, ADAM28, ADAP2, ADGRA3, AK7, ALG14, AMY2B, AMZ1, AP4E1, APOBEC3H, ARHGEF35, ARHGEF38, ARMCX4, ARMH4, ARSG, ATL3, ATRIP, B3GALT4, B3GLCT, BBOF1, BBS5,
BICDL2, BRCA1, BSDC1, CA6, CACNA2D2, CAPG, CARD11, CC2D2A, CCDC191, CCDC38, CCT6B, CD180, CD33, CDC20B, CDHR3, CDK7, CFAP45, CHRNA1, CHUK, CIDEB, CISH, COX18, COXFA4L3, CTD-2026D20.3, CTD-2206N4.4,
CTD-2542C24.2, CTSO, CYREN, CZIB, DAAM2, DAPP1, DECR2, DENND5A, DGAT2, DGCR8, DHRS4, DLST, DMGDH, DMKN, DNAJC11, DNHD1, DPP7, DUOX1, EID2, EML6, ERMARD, ESCO2, FAM131B, FAM13A, FAM169A,
FAR2P3, FASTKD5, FBXO44, FCRL5, FCSK, FGD5, FGFBP2, FGR, FHDC1, FN3K, G6PC1, GAGE1, GALNT7, GBGT1, GFI1, GNLY, GRPEL2, GS1-124K5.2, GSAP, GTF2IRD1P1, GUSBP5, GYG2P1, H3C1, HACD2, HARBI1,
HAUS6, HIRA, HOMER2, HPN, IL17RD, IL5RA, IL7, INF2, IQCE, IQSEC1, IRAK1BP1, ITGAM, KIF22, KLF17, KLF5, KRT26, LACTB, LDLRAD1, LEF1, LGR4, LILRB1, LLNLF-187D8.1, LONP1, MAL, METTL4,
MISO1, MLH3, MLPH, MLST8, MOCS2, MRPL45, MRPL55, MRPS31P5, MS4A10, MX1, NDST1, NDUFAF6, NHSL2, NLRP8, NOX5, NSMAF, OR51E2, PAM16, PAQR6, PARP10, PARP11, PCDHGB8P, PCK2, PEF1, PHF5A,
PI4KAP1, PIBF1, PINX1, PIPOX, PLEKHG3, PLRG1, PLXNA1, POP7, PPFIBP1, PPP1R12B, PPP1R35, PRKCA, PRKCSH, PRKDC, PRR29, PRSS27, PSPH, PTGDR, RAP1GAP2, RASSF6, RDH11, RGSL1, RIPK2, RNF6, RP11-206L10.8,
RP11-277P12.6, RP11-294O2.1, RP11-2J18.1, RP11-465B22.3, RP11-809N15.3, RP11-99A14.1, RPUSD2, RRN3, S1PR5, SCNN1D, SDHAF1, SDHAF4, SDHB, SERPINB6, SH2D1B, SIK2, SINHCAF, SLC16A12, SLC17A9, SLC25A42, SLC35F6, SLC44A4, SLC5A2, SORD, SPACA6,
SPATA21, SPRN, SULT1E1, SUPV3L1, TADA2B, TCEAL1, TFCP2L1, TIAM1, TLDC2, TMC2, TMEM106A, TMEM229B, TMEM236, TRDC, TSPAN19, TSPAN2, TSR3, TTC21B, TTC28, TTC4, TUT1, TYROBP, TYW1, UBAP1L, UBE2L5,
UCKL1, USB1, USP32P2, VASH2, VPS16, WDR35, WDR83, WDR89, WDR97, XKR9, YEATS4, YJU2, ZBTB14, ZBTB39, ZFAND1, ZNF14, ZNF252P, ZNF28, ZNF329, ZNF415, ZNF600, ZNF613, ZNF672, ZNF785, ZNRD2

Study: GSE111389
